FHL2
Homo sapiens, Harmonizome dataset LINCS L1000 CMAP CRISPR Knockout Consensus Signatures

four and a half LIM domains 2. This gene encodes a member of the four-and-a-half-LIM-only protein family. Family members contain two highly conserved, tandemly arranged, zinc finger domains with four highly conserved cysteines binding a zinc atom in each zinc finger. This protein is thought to have a role in the assembly of extracellular membranes. Also, this gene is down-regulated during transformation of normal myoblasts to rhabdomyosarcoma cells and the encoded protein may function as a link between presenilin-2 and an intracellular signaling pathway. Multiple alternatively spliced variants, encoding the same protein, have been identified. [provided by RefSeq, Aug 2011] (NCBI Entrez Gene Database, 2274)

Link: https://ncbi.nlm.nih.gov/gene/2274
Set type: gene perturbation
Association: gene-gene associations by differential expression of gene A following perturbation of gene B
Measurement: gene expression by L1000 assay

Increased expression (250):
IFI27, HOPX, IFI44L, SOX9, DIPK1A, ATF3, ELL2, SLC1A1, FST, KRT7, EIF1AY, EVI2A, ITM2A, FGFR1, TUFT1, DUSP5, AXL, TNFRSF12A, SDC4, GADD45B, ABCG1, PLAU, CYB561, PSMD10, RELB,
TSPAN8, ADM, IFIT1, KLF6, IFI44, IFI6, CD59, CKS2, KDM5D, IL32, EGR1, GATA3, THBS1, PPA1, DMTF1, DDX10, OAS2, POPDC3, DNAJA3, CLEC2B, SCGB2A2, VIM, CHAC1, ALDH3A2, BIRC3,
CXCL13, ADRB2, CST6, TM4SF1, CTSS, KLF4, EDF1, SLC25A6, MIR22HG, NPR3, DNAJB9, C3, CXCL10, RAB21, EGR3, IKBKE, FOSB, SRGN, OPTN, RHOA, HLA-B, PLAAT3, S100A10, TYRP1, UFM1,
PSMB9, ADH1B, MCL1, DSG1, TOX3, OAS1, OASL, CXADR, TBC1D15, H2AC6, KDSR, VNN1, DEPP1, SNRPB, FERMT1, KRT8, UCHL3, RSAD2, CLTB, PDE4DIP, PTGDS, COMMD3, MRPS16, IL18, EIF5A,
MAGT1, PNMA2, SLC26A3, PADI2, RPS14P3, AKR1C3, IFITM1, ISG15, DHDDS, CCNA2, PHF11, KLK5, SERINC3, CD52, PPP1R15A, MVP, KLRK1, LIF, PCNA, CLDND1, VAV3, HSPA13, KCTD5, STOM, LTF,
ANXA5, DCTN3, NSA2, ARMCX3, NFIL3, ECI2, FOS, ADAMTS5, EMP1, EGR2, KRT14, SERPINB5, MICB, ITGBL1, BST2, CREG1, STK17A, RIOK3, CDA, CDH3, RAP1B, ARG1, CLDN4, SPTAN1, FABP7,
GLTP, TARBP1, ERGIC3, CEP57, REXO2, RPL36, RDX, ATG4A, PLPP2, ACE2, PTGES, TNFAIP6, GBP1, KCNK1, HSD17B8, S100A7, DSC1, ETHE1, PSMB8, PHLDA2, CLU, CGRRF1, LORICRIN, LYRM4, LGALS1,
REEP5, RHOC, CPM, MAFF, WARS1, TRIB3, TXNL1, CSGALNACT2, KRT17, UAP1, ITPR3, DPM1, CACNA1A, TTLL7, BCAR3, CRK, GJA1, AMIGO2, NEAT1, EZR, RNF167, AVPI1, RCBTB2, NTRK2, ADCY7,
DDX3Y, DNAJC12, TNFSF10, EEF1D, CHMP5, PRSS3, GZMB, FOSL1, DNAJC6, ZNF91, ENO1, ARAP2, SAMD9, SMCO4, OSER1, FGL2, CHST15, HMOX2, CXCL14, OTULINL, UXT, ZDHHC6, CST1, SERPINB8, VAMP4,
IFIT3, PMEPA1, COX15, GPR171, GLRX, PCK1, PLEKHM1, AKAP8L, CXCL11, FN1, MEP1A, ZNF410, CHIC2, PMAIP1, H2AC8, CRIP1, H1-0, EIF3I, AGTR1, SCEL, MAMLD1, CYP26B1, HMGA1, IFI16, SLC47A1

Decreased expression (248):
ALDH1A1, IGFBP2, MGP, DLK1, BGN, TCN1, PROM1, FHL2, RFC5, A2M, NR2F2, MDK, TSPYL5, UCP2, TGM2, HOXB2, SFRP1, RGS5, MMP7, MYH10, ISYNA1, NID1, GPNMB, SYT1, ZMIZ1,
ADGRG6, VWF, ANXA4, CYP4B1, KAZN, CRABP2, KIF20A, GNAS, NETO2, MAGED1, ST6GAL1, GATA2, FGFR3, ACSL1, BAMBI, C14orf132, PBX3, SEMA4C, NME4, MGLL, TMX4, CENPE, SVIL, NTS, ADGRA3,
PCP4, LYN, CBS, TNS1, KANK2, LMO2, ADGRL2, SPRY2, MTUS1, TBX2, SNCA, MMP1, CD200, DNAJB6, SERPINF1, PLXND1, OBSL1, TMEM131, BPIFA1, IDH2, FXYD6, LAMB1, TSPO, SLC6A8, MAGEF1,
MARCKSL1, CDC42EP3, CD81, LOC283683, XIC, STK26, PEG10, CAB39, IRAK1, ADCY1, PCOLCE, TRIB2, CEP15, GREB1, MATN2, LAPTM4B, PRAME, SLC18A1, NCAM1, NREP, CUX1, ITGA4, HMGB3, GLUL, ID1,
C7, SDC2, CD93, DCHS1, MEOX2, ADAM10, SPRY1, SLC7A8, TRIP13, GULP1, RNF130, PRKAR2B, GUCY1A1, FGG, NINL, FLOT2, HMGN3, AGPAT5, TBC1D16, MAGEA3, SMC1A, ZFPM2, WT1, GARS1, STEAP3,
CDC45, INPP5A, TENT5A, ELOVL2, CSRP1, QPCT, EMILIN1, GNA11, EGFL6, BLTP2, BCHE, SCARB1, WFS1, LRRC17, CDH5, PPP1R3C, GUSB, HDAC4, UBE3C, PRPF4, GNMT, SPRED2, FZD6, NUSAP1, COL5A2,
HIRA, VLDLR, PTDSS1, CD38, LRP5, DES, THSD7A, MEIS1, CYFIP2, SLC27A3, TCF7L1, GSTP1, RASL11B, SPRY4, DLGAP5, COL6A1, LMNB1, CD320, SQLE, WFDC2, ABCB6, OSR2, IRAG2, NEFM, EPHA3,
SEC24B, ACSM3, ISOC1, MFAP4, LBH, DPY19L4, KRT13, ZMYM2, PLAT, TPR, ASRGL1, LYZ, SLC19A1, OGN, EFNB3, BAHCC1, SCGB1A1, CEACAM5, EHD3, GAMT, FAM168B, SPRR3, IRS1, MCM6, PDIA4,
ARHGEF40, DEFA4, ALDH1A2, RNASE1, TXNDC9, DEFB1, ORAI3, ZNF185, CFD, NRIP1, NACC2, SLC24A3, COL18A1, IQSEC1, MSLN, MAGEA12, APOD, TBC1D9B, CCL15, MAML1, ATP2A2, LSS, PTP4A3, PSRC1, ELN,
PIK3R1, STARD7, GYS1, RTN2, TIE1, PDGFD, SLC25A13, SPP1, DNM1L, GPC1, RNASET2, PDE10A, PLTP, SLC25A1, CTPS1, PEG3, PCGF2, PCSK1, GLB1L2, XRCC5, NBEA, PI4KA, TOP2B
